Gene list: Chuk Ikkalpha Nsclc Hif GSE140432 1
Species: Mus musculus
Database: Enrichr library RNAseq Automatic GEO Signatures Mouse
Study: GSE140432
Set type: genes differentially expressed between conditions of a GEO RNA-seq study

Up-regulated or higher (250):
Dld, Uqcrb, Smc3, Dpm1, Stk3, Gps2, Utp14a, Uba52, Txn2, Gm12966, Gm12693, Gopc, Serinc1, Eif3a, Dmtf1, mt-Cytb, Chchd1, Hsp90b1, Gm12435, Gm10288, Synj2bp, Igfbp4, Hnrnpul2, Txndc5, Ywhaq,
Rpl37rt, Dlst, Rrp1, Ly6d, Kri1, S100a11, Bola3, Sfr1, Mrpl42, Cbx3-ps6, Ppig, Xab2, Lyar, Hnrnpab, Ddx42, Ndufb4c, Carmil1, Ift57, Cct2, Cbr1, Pdcd10, mt-Nd5, Anapc13, Zfp207, Gm7332,
Caml, Nabp2, Eif2b3, Ndufs5, Tmem127, Procr, Arpc3, Ndufs6, Dnttip1, Mrpl41, Pdcd5, Dnajc1, Pa2g4, Ndufa6, Prpf38b, Rab8a, Spag7, Zfp146, Kin, Ctsl, Tmem258, Vdac2, Sh3bgrl3, Ddx41, Plagl1,
Cops3, Gadd45g, Coa8, Nfe2l2, Fbl, Pum3, Dnajc15, Rbm48, Smu1, Phf12, Ranbp1, Rpf2, S100a10, Max, Rbm8a, Snrpd3, Polr3gl, Cep15, Rpl23, Cnot8, Rrbp1, GM11518, Osgin1, Ccdc59, Lsm4,
Rpl9-ps6, Copb2, Magoh, Abracl, Gm12696, Gm10232, Zfp7, Nampt, Mrpl49, Fkbp2, Ubxn1, Gtf2b, Ube2n, Psmc3, Ppp1r12a, Hnrnpc, Eef1akmt2, H3f3b, Sugp1, Cnbd2, Mtres1, Rbbp6, Gpi1, Ppia, Vps26a,
RP23-74O12.8, Gm6750, Ppp3ca, Chmp2a, Rpl11, Prpf40a, Zc3h6, Mrpl32, Ddrgk1, Ndufa8, Gapdh, Gm11223, Pabpc1, Srp54a, Clk3, Gm10177, Krr1, Tab2, Lamtor2, Rpl28, Dynlrb1, Spp1, Rps16, Dusp6, Slmap,
Cox5b, Slu7, Mrpl43, Rps12l1, Aftph, Polr2j, Zrsr2-ps1, Gm21092, Hmox2, Cnot2, Pin4-ps, Rars1, Mpc1-ps, Gripap1, Nhp2, Gtf3c6, Gnl2, Ndufa1, Pop4, Mtmr2, Atp6v1d, Sucla2, Glipr1, Rps26, Rps6-ps4,
Smarce1, BC005624, Fam50a, Ufsp2, Llph, Rpl35, Dnajc7, Anp32a, Bhlhe40, Hspa8, Eif3g, Pqbp1, Gm12715, Arid4a, 1810009A15Rik, Tmem184c, Hddc3, Myl12b, Pet100, Nsrp1, Supt16, Rnf7, Med31, Timm23, Swi5,
Ddx50, Denr, Ppib, Polr2e, Pabir1, Pfdn5, Ndufa12-ps, Akap9, Dtd1, C1qbp, Arpc5l, Gm5537, Rtraf, Ftsj3, Ddx10, Plcxd3, Rpl27, Igkv14-100, Ppp1ca, Sem1, Gm12168, Sarnp, H2az2, Ola1, Sltm,
Ciao1, Kdm2a, Mrps23, Psmd12, Epb41l2, Rpl5, Sf3b2, Nap1l1, Uqcc3, Vmn1r-ps128, Cd9, Mrpl22, Exosc2, Ndufb3, Sbds, Romo1, Ndufa12, Sf3b6, Hnrnph2, RP23-145I16.3, Upf3b, Pgm1, S100a1, Ankrd13a, Tnfrsf23

Down-regulated or lower (250):
Ppp1r16a, Ndufa2, Ints1, Hgh1, Psmb4, Ephb3, Uhmk1, H2az1, Faap100, Rnpepl1, Antkmt, Hps4, Unc119b, Ran, Fbxl6, Slc12a9, Zfp771, Stard7, Dusp28, Cuta, Dgcr2, Slc12a2, Rap1a, Hspbp1, Chi3l1,
Cops8, Timm10b, Wtip, Btg2, Emc10, Jpt1, Smim7, Polg, Hnrnpll, Fdx1, Ltn1, Rabac1, Clns1a, Ctbp1, Pcnx3, Oxct1, Phf5a, Nherf2, Pigq, Ndufa7, Fam91a1, Pex2, Tmem221, Pygo2, Cox14,
Cebpa, Gm15387, Tmed8, Retreg2, Epm2aip1, Slc25a3, Tspo, Gnb2, Tmem70, Gm12896, Med28, Stk17b, Tmem230, Bik, Styx-ps, Rps27a, Atp6v0e, Ube2v2, Matn4, Tfcp2l1, Slc22a5, Wdr90, Ppp1r14c, Gpaa1, Cox6b2,
Prpsap1, Ifitm3, Il17rc, Gprin3, Unc50, Gtpbp2, Pias3, Tcp11l2, Cggbp1, Yipf3, Gemin7, mt-Co2, Rpl31-ps8, Rchy1, Ankrd13c, Tmed5, Ppme1, Josd2, Tmem147, Tmem254, Ndufs4, Phaf1, Chmp2b, Ptov1, Gm7336,
Mrpl52, Fundc1, Atxn7l3b, Gm8797, Tcea1, TAZ, Maz, Ppp1cc, Dipk1b, Marchf6, Tor1b, Sppl3, Chmp1a, Tmco1, Rps16-ps2, Atp5mf, Sys1, Dpf2, Suz12, Pex6, Tmem185b, Psmd6, Yipf4, Rnaset2a, Ctf1,
Atp5mj, Golga7, Rab28, Vgll4, Dusp18, Polr3k, Ndfip1, Rps14, Rps13-ps2, Lrrc24, Pdgfa, Tpt1-ps3, Paqr8, Zfp952, Radil, Mfsd1, Igsf3, Ndufs7, Elfn1, Tmem60, Spns1, Sigirr, Gatd1, Armc1, Desi2,
Atp5mg, Snx24, Ufc1, Nr2f6, Nudt16l1, Rbm42, Chtop, Npdc1, Zdhhc7, Zmym1, Zfp219, Rpl15-ps3, Ubb-ps, Gpt, Slc4a2, Gm10076, Rbm12, Ppp2r3d, Cox5a, Rc3h1, Mrps14, Slc39a3, Naa50, Armc5, Atg16l2,
Abhd17a, Ptgs1, Rpl39-ps1, Gm12481, Cept1, Eny2, Miga2, Glmp, Sft2d1, Cmtm8, Hnrnpa0, Jtb, Rpl10, Cdk5rap1, F8a, Rpl27-ps3, Lars2, Abhd17b, Ndufc2, Golph3, Mpc2, Ankrd54, Sh3bgrl, Pcyt2, Rpl13,
Hc, Gabarapl2, Stimate, Atp5f1e, Tsc2, Txnip, Ndufc1, Grsf1, Tarbp2, Sppl2b, Stard3nl, Atxn7l3, Pam16l, Zdhhc1, Chchd2, Atp5mc3, Sac3d1, Cops9, Uqcc2, Chuk, Rnf187, Gnai3, Tmx3, Slc35a4, Ptpa,
Adam15, Enpep, Mmp15, Slc30a9, Triap1, Nubp1, Vbp1, Cldn7, Dnajc5, Zfx, Cript, Camkk1, Ppp2r1a, Fam168b, Capza1, Rpl10-ps3, Jund, Smad5, Vps35, Zxdb, Isoc1, Nelfb, Hdac4, Map3k10, Snrpd2
